Organism: Homo sapiens
Source: CM4AI KOLF21J CRISPRi Gene Perturbation Atlas, Harmonizome

Up-regulated genes (277):
ARG1, MYL7, MARCHF10, TOMM7, TAS2R1, GFRA3, SIM1, IL4I1, PBLD, COPS5, PNLDC1, PPAT, CCDC187, LGI1, PDSS2, LIPF, SLX1B, GPR146, FNDC1, GLYATL3, CDCP2, CROCC2, TEX38, WNT8A, CPE,
MORN5, AFG2A, LRRC73, MYH15, GJD2, SHD, BTNL3, LCN12, FAM107A, ACER1, GTF2A1L, GHRH, HLA-DMB, SPINK14, PTX3, MAP3K7CL, ERVV-2, TMPPE, RAB7B, CYP4F12, PAX7, PRDM7, PGRMC2, CLNK, CTSS,
ECSIT, CACNG3, ZIM2, AGXT2, WDR64, SLC5A7, LHFPL7, MMP13, LYL1, ARL9, ZDHHC9, ZP2, CDCA2, ANKRD61, MYBPC3, FIBIN, C11orf97, CYS1, POLR2J2, SKOR2, PANK3, VSTM1, PTPN20, SMIM41, OR6B1,
KY, STMND1, PCDHA7, CLIC5, CA9, PABPC1L2B, SIRPB1, PTGR1, C1QL4, TMEM225B, DRC12, CHD4, ASCL2, NTRK1, GOLGA6A, CDH26, PTHLH, SLC4A1, TNFSF4, PKD2L1, SERPINE3, LMAN2L, ASDURF, XKR3, NFE2,
INVS, CCDC158, SCGN, TRIM15, GOLGA8R, CDHR4, GCKR, GSTT2, DRC1, NKX2-2, TNMD, TMCO2, LRRC63, BEND2, KCNA6, DAND5, PSG8, IL1RAPL2, VCAM1, SPNS2, C1orf94, LMOD1, OR2B2, HELT, CRIP1,
HIBCH, CRB1, ZNF705D, PTGR3, WFDC13, ZPLD1, C10orf67, SEC63, LDB2, ZAN, PITPNM2, ADM5, S100P, NYAP2, TMEM255A, RHOJ, CSMD3, GNA15, ELF2, CATSPERQ, QRFP, CD19, MGARP, CCDC8, CD37,
CBX8, SLC22A7, BHLHE22, SMOC1, P2RX3, MOV10L1, DSC1, DIAPH2, GTSF1, RASL10A, ZNF593OS, AZGP1, ZFP92, ULBP3, FGF7, THNSL2, PLA2G2F, AARSD1, SULT1A3, GREM1, KLF12, TRAF3IP3, EXTL1, CYBB, AKAP10,
GON7, MC5R, MDFIC, SLC35D3, CROT, BTC, NBDY, PABPN1L, TRPM1, FASTKD5, AGO3, HCLS1, MPP4, SLC25A45, SLC17A3, RHOU, CELA3B, TTC36, CD38, OR2AG1, IP6K3, EMCN, H3C3, CIB3, ARHGAP20,
MS4A13, HRH4, VSTM2A, DNAJB13, APOC2, IL25, HAPLN2, SCN3A, GYPB, OR2A1, ENSA, SAMD7, TXK, ITGAL, PDE6A, CYP2A6, CLDN22, TLR5, LRRK2, DYNLRB2, ZAR1L, TPTE2, ZNF285, ASCL5, SULT1B1,
KLHL41, SYT2, ADAM33, CFAP20DC, CCNI2, GMPPA, MLANA, ALX4, HSFX4, BCO1, ZNF804A, MAP3K11, ZNF274, IL1B, CCNA1, GNAT3, EPHA5, PGAM2, CUX1, GPC6, BCL9L, ACRBP, TMEM89, SLC26A4, KCNA2,
GAD1, FOXS1, GSTT2B, C16orf78, SMIM22, CD93, IMPG2, CXorf58, CEBPE, DOK7, CRYZL1, DDI1, KCNJ4, SRGN, C9orf152, DNAI7, GLT6D1, PGK2, KCNJ15, MAML3, KLK11, PTGS1, PCP4L1, TMEM236, DNM3,
ROPN1B, STMN4

Silenced gene: BLOC1S6
